Organism: Homo sapiens
Source: Enrichr library LINCS L1000 Chem Pert
Set type: genes differentially expressed after treatment with a drug or compound
Resource: https://clue.io/

Up-regulated or higher (93):
- AASS (aminoadipate-semialdehyde synthase)
- ACAA2 (acetyl-CoA acyltransferase 2)
- ALDH8A1 (aldehyde dehydrogenase 8 family member A1)
- ALDOB (aldolase, fructose-bisphosphate B)
- APAF1 (apoptotic peptidase activating factor 1)
- ARHGEF3 (Rho guanine nucleotide exchange factor 3)
- ARL4C (ARF like GTPase 4C)
- ATP5F1D (ATP synthase F1 subunit delta)
- BBX (BBX high mobility group box domain containing)
- BSPRY (B-box and SPRY domain containing)
- C5 (complement C5)
- CCND2 (cyclin D2)
- CD44 (CD44 molecule (IN blood group))
- CD84 (CD84 molecule)
- CDHR1 (cadherin related family member 1)
- CDK10 (cyclin dependent kinase 10)
- CENPC (centromere protein C)
- CEP72 (centrosomal protein 72)
- CEP76 (centrosomal protein 76)
- CFH (complement factor H)
- CHRDL1 (chordin like 1)
- CORO1A (coronin 1A)
- CYP2R1 (cytochrome P450 family 2 subfamily R member 1)
- DCAF11 (DDB1 and CUL4 associated factor 11)
- DCLK1 (doublecortin like kinase 1)
- DECR2 (2,4-dienoyl-CoA reductase 2)
- DGCR11 (DiGeorge syndrome critical region gene 11)
- DICER1 (dicer 1, ribonuclease III)
- DNMT1 (DNA methyltransferase 1)
- DTL (denticleless E3 ubiquitin protein ligase adapter)
- ECEL1 (endothelin converting enzyme like 1)
- EDA (ectodysplasin A)
- EML3 (EMAP like 3)
- EPS8 (EGFR pathway substrate 8, signaling adaptor)
- ERLIN1 (ER lipid raft associated 1)
- FBXL12 (F-box and leucine rich repeat protein 12)
- GLP2R (glucagon like peptide 2 receptor)
- GNB5 (G protein subunit beta 5)
- GPR22 (G protein-coupled receptor 22)
- GTF2H3 (general transcription factor IIH subunit 3)
- HEMK1 (HemK methyltransferase 1, mitochondrial release factors N(5)-glutamine)
- HFE (homeostatic iron regulator)
- HIGD1B (HIG1 hypoxia inducible domain family member 1B)
- HIGD2A (HIG1 hypoxia inducible domain family member 2A)
- HLF (HLF transcription factor, PAR bZIP family member)
- HNF4G (hepatocyte nuclear factor 4 gamma)
- HNRNPH2 (heterogeneous nuclear ribonucleoprotein H2)
- HOMER2 (homer scaffold protein 2)
- HSP90B1 (heat shock protein 90 beta family member 1)
- HSPH1 (heat shock protein family H (Hsp110) member 1)
- HUS1 (HUS1 checkpoint clamp component)
- IFT122 (intraflagellar transport 122)
- IGHM (immunoglobulin heavy constant mu)
- INO80B (INO80 complex subunit B)
- INVS (inversin)
- ITGB5 (integrin subunit beta 5)
- KERA (keratocan)
- KIRREL1 (kirre like nephrin family adhesion molecule 1)
- LAP3 (leucine aminopeptidase 3)
- LHPP (phospholysine phosphohistidine inorganic pyrophosphate phosphatase)
- MELK (maternal embryonic leucine zipper kinase)
- NPBWR2 (neuropeptides B and W receptor 2)
- NPHP4 (nephrocystin 4)
- NREP (neuronal regeneration related protein)
- OLFML2B (olfactomedin like 2B)
- OSBPL7 (oxysterol binding protein like 7)
- PCLAF (PCNA clamp associated factor)
- PGRMC1 (progesterone receptor membrane component 1)
- PHGDH (phosphoglycerate dehydrogenase)
- PHKB (phosphorylase kinase regulatory subunit beta)
- PLCE1 (phospholipase C epsilon 1)
- PMP22 (peripheral myelin protein 22)
- PRR14L (proline rich 14 like)
- PSMB5 (proteasome 20S subunit beta 5)
- PTGDR (prostaglandin D2 receptor)
- PTGES (prostaglandin E synthase)
- PTK2B (protein tyrosine kinase 2 beta)
- PTN (pleiotrophin)
- RAB3GAP1 (RAB3 GTPase activating protein catalytic subunit 1)
- RAD50 (RAD50 double strand break repair protein)
- RNF34 (ring finger protein 34)
- SUB1 (SUB1 regulator of transcription)
- TBC1D1 (TBC1 domain family member 1)
- TLCD3A (TLC domain containing 3A)
- TRIM13 (tripartite motif containing 13)
- UBE3B (ubiquitin protein ligase E3B)
- UTP14A (UTP14A small subunit processome component)
- ZNF148 (zinc finger protein 148)
- ZNF586 (zinc finger protein 586)
- ZNF821 (zinc finger protein 821)
- ZNF83 (zinc finger protein 83)
- ZNF862 (zinc finger protein 862)
- ZWILCH (zwilch kinetochore protein)

Down-regulated or lower (51):
RASA1, BNIP3L, GNB1, ASPH, ADM, ARHGAP35, CLN3, ADD3, PCM1, FGF18, DAXX, AKTIP, DICER1, CACNB1, CCDC40, BLOC1S1, TLE1, PLSCR1, AURKA, CPNE6, BABAM2, MTCL1, CRIM1, RETREG2, ATXN7L1,
CD8B, HESX1, ALOX5AP, OXCT1, ADAMTS7, CCDC33, CLDN18, IMPDH1, NDUFS6, DLEC1, ASMT, CASP10, SYNE2, ABCC8, MAP4K4, CTSE, PIK3R4, C10orf95, CYB5B, ABCC3, NOLC1, DCP1A, BLNK, IPO13, EIF3H,
SMNDC1

Gene list: CPC014 HCC515 6H-stock1n-27488-10.0
